Diazepam-710 mg/kg in CMC-Rat-Heart-3d
Rattus norvegicus, Enrichr library DrugMatrix

Set type: genes differentially expressed in rat or human cells and tissues after a compound
Resource: https://ntp.niehs.nih.gov/drugmatrix/

Up-regulated or higher (312):
Rock2, Dsp, Btg2, Ndufs2, Hypk, Fech, Vps25, Polr2c, Ehd4, Hipk2, Tacr1, Scn4a, Tln2, Chst10, Ppa1, Snw1, Hmga2, Pecr, Plpp7, Desi2, RGD1561181, Glod5, Cfl1, Lsp1, Xirp1,
Dlc1, Tnfsf12, Tgm2, Myadm, Rbmx, Slc6a18, Clu, Trim72, Copz1, Txnip, Cdk19, Araf, Snx3, Fam162a, Podxl, Gldc, Utp3, Npc2, Tcf4, Ppp4r3a, Armc10, Atp5mc3, Klf4, Arf4, Popdc2,
Abtb2, Gbe1, Cops9, Calm3, Fhl2, Hspb6, Slc6a8, Sdhd, S100b, Cpne3, Btbd2, Prdx1, Asxl1, Sdhb, Pmpca, Prdx2, Tfg, Mif, Creg1, Dst, Adra1b, Pcyt1a, Ltbp4, Msl2, Cd36,
Kcnt1, Rxrg, Igfbp6, Nqo1, Itm2c, Cryab, Pcbp4, Id3, Tmed10, Map2k5, Med1, Rtl8a, Mrpl53, Dusp7, Pts, Cox8b, Card19, Ddx6, Junb, Etfb, Banf1, Tmem82, Serpini2, Shmt2, Lrpprc,
Gsta2, Bach1, Ldhb, Sert1, Qki, Asic3, Atp6v0b, Faap24, Psmd3, Slc25a4, Sars1, Psmd2, Cxxc5, Hadhb, Klf6, Rnf114, Hrk, Sik1, Sod1, Baat, Rgs2, Tob2, Klf9, Gpc1, Mef2a,
Nedd4, Esam, Pabir1, Pdlim3, Ltap1, Bri3, Plin3, Cpd, Cebpd, Src, Atp5f1a, Uqcrh, Depp1, Bag3, Clcn1, Thada, Nptxr, Palm2akap2, Ankmy2, Hand1, Ccng1, Isyna1, Egr2, Adprhl1, Ttn,
Akap4, Ier2, Stmp1, Lman1, Tnf, Mxd4, Aldh6a1, Klc1, Stat3, Ybx1, Tgoln2, Ntmt1, Hrg, Clic2, Chd4, Csde1, Uqcrb, Fh, Hspb7, Hdac5, Eef1b2, Ndufa3, Mrps5, Cavin1, Vamp2,
Txlnb, Enc1, Clp1, Pde4b, Srgn, Apoo, Pcsk7, Per1, Cox5a, Rps8, Ndufb11, Pkd2, Phlda1, Fth1, Ccnd2, Hddc3, Schip1, Slc7a9, Usp2, Ccl2, Dapk1, Atf3, Papss1, Lmod2, Kmt5c,
Kti12, Abcc1, Id1, Perp, Kcnk3, Ppp1r18, Wbp2, Tsc22d4, Khdc4, Hnrnpm, Lrp1, Mybpc3, Fkbp1a, Ucp2, Inhbe, Rere, Pln, Fos, Cdc42, Sptbn1, Gpr21, Sft2d1, Bmpr2, Tpm4, Cyp51,
Mavs, Zeb1, Zfp36, Pgap6, Tns1, Osgin1, Obscn, Ppp2ca, Ppp1r3c, Ndufa10l1, Atp5mc1, Ppp2r1b, Dusp2, Ccdc47, Commd9, Vegfa, Smad5, Man1c1, Acta1, Mag, Clic5, Ghdc, Mrpl18, Capn15, Sertad2,
Cmbl, Pld2, Gja1, C17h6orf62-ps1, Oxr1, Kansl2, Gda, Atp5po, Zfx, Plxnb1, Ugp2, Vdac2, Brd2, Pitpnb, Adora3, Ivns1abp, Egr1, HIAT1, Tbpl1, Ccnt2, Adamts1, Trnt1, Tpt1, Gatad2b, Isg20l1,
Kmt2b, G0s2, Kbtbd2, Ddc, Mmp2, Sumo3, Cd63, Mgat3, Mrps28, Rrad, Foxa3, Abra, Slc25a3, Aqp7, Copz2, Hip1, Egln1, Nlgn2, Ppm1f, Galnt2, Pcmtd2, Rai14, Cdh13, Ifrd1, Golga4,
Jun, Psmd11, Acta2, Rbpms2, Aifm1, Stx4, Kcna2, C1qbp, Lamp1, Cyb5b, Vps51, Dennd5a

Down-regulated or lower (288):
Acaa2, Acadl, Acadm, Acads, Acadvl, Actn2, Acy1, Agl, Akr1b1, Akt1, Alas1, Alas2, Alkbh3, Ankrd10, Ap1s2, Arhgap21, Arid2, Arl2bp, Arl6ip5, Arl8b, Atp1b1, Atp5f1c, Atp5f1d, Atp5pb, Atp6v0e2,
Babam2, Baiap2, Bckdhb, Bckdk, Bmal1, Bola3, Btbd1, Btf3, Bzw2, C13h1orf115, Casq1, Casq2, Cavin2, Ccdc141, Ccni, Cd74, Cdc5l, Chchd3, Chkb, Chmp5, Cidea, Cisd3, Ckm, Clk4, Coa5,
Col5a3, Cope, Cops6, Coq3, Cox19, Cox6a2, Cox7a2l, Cox7b, Cpt1b, Cpt2, Cr1l, Crat, Cs, Cstb, Ctbp1, Cycs, Dab2ip, Dcn, Dctn5, Dcxr, Decr1, Dhrs1, Dhrs11, Dhrs7c, Dlat,
Dnaja2, Dnajc15, Dnpep, Doc2g, Dock9, Dstn, Dusp3, Echdc2, Eci3, Eef2, Efr3a, Ehd2, Eif2b4, Eif4e, Eln, Emc10, Ezr, Fabp4, Fads3, Fahd2a, Fbln5, Fitm1, Fundc1, G3bp2, Gadd45gip1,
Gnpat, Gstp1, H1f0, Habp4, Hadh, Hcfc1r1, Hhatl, Hltf, Hmgn3, Hopx, Hrc, Hsf1, Hspa8, Hspe1, Htra1, Htra3, Ibsp, Idh3g, Igfbp5, Inpp5a, Ints14, Isca1, Itga7, Itgb1bp2, Ivd,
Jtb, Kank1, Kgd4, Klhl41, Ldhal1, Lias, LOC100125365, LOC685548, Lsm5, Luc7l2, Macrod1, Mdh2, Me3, Mfn2, Micos10, Mlip, Mpc1, Mpnd, Mpst, Mrfap1, Mrpl11, Mrpl16, Mrpl17, Mrpl28, Mrps14,
Mrps16, Mrps27, Mrps33, Mrps35, Mrps9, Mtmr6, Mylk3, Nap1l4, Napg, Ndufa5, Ndufb10, Ndufb5, Ndufb7, Ndufb8, Ndufv2, Nek7, Nek9, Neurl2, Nit2, Nme2, Nnt, Nrep, Nudt7, Ola1, Ostf1,
Oxa1l, Pdia3, Pdk1, Pdlim4, Pdrg1, Pgk1, Pgp, Phb2, Phldb1, Phpt1, Pkig, Plcg1, Pls3, Polr2f, Ppfibp1, Ppif, Ppp1cb, Prph, Psma2, Psma4, Psma5, Psmb3, Psmb7, Psmc2, Psme2,
Psme4, Tep1, Rab11a, Rab29, Ramp2, Rangrf, Rbis, Rbm39, Retsat, Rhoa, Rnf7, Rpl10, Rpl10a, Rpl12, Rpl23, Rpl32, Rpl39, Rpl6, Rps10, Rps11, Rps15, Rps17, Rps19, Rps20, Rps3a,
Rps6, Rpsa, S100a16, Samm50, Sccpdh, Scp2, Sdcbp, Sec31a, Selenop, Selenow, Sh3bgr, Slain2, Slc12a7, Slc25a20, Slc35f5, Sod2, Sorbs1, Sorbs2, Sparc, Sparcl1, Spop, Srsf5, St3gal5, Stmn1, Sub1,
Sugp2, Sulf2, Swi5, Sypl1, Tfam, Tfrc, Timm10, Timm13, Tle5, Tmem126a, Tmem14c, Tmem38a, Tmem41a, Tmem80, Tmpo, Tnni3, Tnni3k, Tpd52l1, Tpm2, Trak1, Trap1, Trex1, Trir, Tsen34, Tspan12,
Tspan3, Ubr5, Unc5a, Uqcc2, Uqcrc2, Urod, Use1, Usp28, Vegfb, Vim, Wdr13, Wsb2, Yaf2
